Organism: Homo sapiens
Source: Harmonizome dataset CM4AI KOLF21J CRISPRi Gene Perturbation Atlas
Set type: gene perturbation
Association: gene-gene perturbation associations by differential expression of gene A following perturbation of gene B
Measurement: gene expression by RNA-seq

Increased expression (257):
SCG2 TDRD9 C2orf80 LCN15 UBA7 DPPA3 CRYGN SLC37A2 PTGS2 MYO16 OR4D9 ATP1A4 BHLHE40 RPE65 OPRL1 HPCAL4 IZUMO3 CD1C HCRTR1 GFRA3 IL5RA C8orf48 PDZD9 CXorf65 SKOR2
ADAM33 HMX2 HMX1 IRX4 PASD1 C5orf47 ASCL5 ASCL2 KIF12 C17orf78 DNAH8 IL33 TGM6 BPIFC ISLR2 TSSK1B NPR3 ITIH6 THEMIS EVPL PNLDC1 SLC10A5 EMCN PRSS21 SMCO3
HRG C9orf43 GRM6 CYP3A43 LRRC8C-DT KY YIPF7 LTB4R2 SOHLH1 ADGRG3 FIMP1 DOK7 ARMCX5-GPRASP2 VSIG2 GATA2 WDR93 GBP3 DDC GNGT2 ANKRD42-DT CTXND1 H4C14 GSTT4 CFAP100 ANKRD40CL
VEGFD TTLL13 ODAD1 H3-5 GOLGA6L7 SOAT2 S100G VIT SPMAP2L ARL5C NKX2-2 ATP13A4 EFHB OR2A1 ZNF98 SIX2 PDE6C NPAP1 CLDN5 LGALS7B TRIM60 GLP2R OAF SLC45A2 TPTE
TLR8 TLR7 TLR6 NR1I3 C3orf80 IL31RA CLIP4 ZNF492 NACA2 CYTH4 PSG6 CXCR6 BCL2L15 PENK CDHR4 KLF4 BPIFB4 SLC32A1 CCNI2 RAB27B KCNK4 ABCG8 PRSS2 MSMP SOWAHD
SOWAHA OR56A4 OTC C11orf96 WFDC6 LYZ TPPP3 CFAP61 P2RX2 PLA1A CATIP TEX12 NRDE2 TEX11 CAMLG PCDH19 TEKT2 SPINK9 CHRNA2 NTN5 CLEC4C ALDH3B1 TRIM55 CCDC27 TTC9B
C2CD4A KLK7 LRCOL1 C22orf31 EPX PKDREJ C5AR2 LY6G6C MC5R SERPINB5 SEZ6L ECM1 HLA-DMB PRAP1 ITPKA APOL3 LRRC74B CHAT FAM151A PATE1 TMEM175 ZBED6 IER5L CD177 ABLIM3
TTBK1 CLEC7A ACKR2 RASA4 WFIKKN2 KLHDC1 CFI CIDEA PCDHGB4 HSPB7 PCDHGB5 FBXO39 PLGLB2 HGFAC PLAC1 CLC FAM78A LILRB3 TULP2 EDNRB GPR157 POU3F4 BABAM2 ZNF425 NXPH4
LMAN1 DACT2 PARP11 VPS33B AXDND1 PPFIA3 PTGR3 SPACA9 PRAM1 REXO2 MRPS25 CERK ARSK MRS2 SNRNP48 RBIS SQLE MYPOP EFR3A SCLY ENOPH1 PARL RUSC1 MAMSTR CFAP144
ATP7B FXR2 AP4M1 AP3B2 CREB1 UBE2E3 ZNF292 NBDY HMGB1 COPS8 NDUFA10 SLC12A6 C2CD2L FAM219A SLC30A5 HEYL ILK TMX2 SON AKT1 CPLANE1 AOC2 MAN2C1 DLG3 TMOD2
RTN4 POLR1A NEIL3 RNF150 E2F7 PPP1R13L PPP5C

Decreased expression (131):
- ARL2 (ARF like GTPase 2)
- TBC1D1 (TBC1 domain family member 1)
- GRPEL1 (GrpE like 1, mitochondrial)
- HYAL1 (hyaluronidase 1)
- KANSL3 (KAT8 regulatory NSL complex subunit 3)
- SNX12 (sorting nexin 12)
- VPS37D (VPS37D subunit of ESCRT-I)
- ARMCX6 (armadillo repeat containing X-linked 6)
- RAB8A (RAB8A, member RAS oncogene family)
- ZNF2 (zinc finger protein 2)
- LIX1L (limb and CNS expressed 1 like)
- RNPC3 (RNA binding region (RNP1, RRM) containing 3)
- WDSUB1 (WD repeat, sterile alpha motif and U-box domain containing 1)
- POU2AF3 (POU class 2 homeobox associating factor 3)
- SNAP25 (synaptosome associated protein 25)
- ANKDD1B (ankyrin repeat and death domain containing 1B)
- COL10A1 (collagen type X alpha 1 chain)
- DYNLT3 (dynein light chain Tctex-type 3)
- TRIM17 (tripartite motif containing 17)
- ASAH2 (N-acylsphingosine amidohydrolase 2)
- SAP25 (Sin3A associated protein 25)
- USP50 (ubiquitin specific peptidase 50)
- C5AR1 (complement C5a receptor 1)
- AKAP14 (A-kinase anchoring protein 14)
- STARD6 (StAR related lipid transfer domain containing 6)
- AGTR1 (angiotensin II receptor type 1)
- ADGB (androglobin)
- CPTP (ceramide-1-phosphate transfer protein)
- KIAA2012 (KIAA2012)
- FOXJ1 (forkhead box J1)
- HEPHL1 (hephaestin like 1)
- ACOT12 (acyl-CoA thioesterase 12)
- DRP2 (dystrophin related protein 2)
- CA9 (carbonic anhydrase 9)
- LHX1 (LIM homeobox 1)
- PCDHGA12 (protocadherin gamma subfamily A, 12)
- COL8A2 (collagen type VIII alpha 2 chain)
- ZNF404 (zinc finger protein 404)
- TNS2 (tensin 2)
- DES (desmin)
- CD274 (CD274 molecule)
- SCNN1D (sodium channel epithelial 1 subunit delta)
- STK38L (serine/threonine kinase 38 like)
- DXO (decapping exoribonuclease)
- RAG2 (recombination activating 2)
- CALHM2 (calcium homeostasis modulator family member 2)
- C11orf16 (chromosome 11 open reading frame 16)
- APBB3 (amyloid beta precursor protein binding family B member 3)
- LGALS9 (galectin 9)
- SPHKAP (SPHK1 interactor, AKAP domain containing)
- TPTE2 (transmembrane phosphoinositide 3-phosphatase and tensin homolog 2)
- ETV3L (ETS variant transcription factor 3 like)
- TTLL10 (tubulin tyrosine ligase like 10)
- SLC35D3 (solute carrier family 35 member D3)
- GGACT (gamma-glutamylamine cyclotransferase)
- CERS3 (ceramide synthase 3)
- SYTL5 (synaptotagmin like 5)
- CCNA1 (cyclin A1)
- ALX4 (ALX homeobox 4)
- HMCN1 (hemicentin 1)
- ENTPD4 (ectonucleoside triphosphate diphosphohydrolase 4)
- PPP1R42 (protein phosphatase 1 regulatory subunit 42)
- ALDH1A2 (aldehyde dehydrogenase 1 family member A2)
- P4HTM (prolyl 4-hydroxylase, transmembrane)
- CNTN5 (contactin 5)
- PRSS35 (serine protease 35)
- HSPH1 (heat shock protein family H (Hsp110) member 1)
- POLR2F (RNA polymerase II, I and III subunit F)
- FAR1 (fatty acyl-CoA reductase 1)
- LEO1 (LEO1 component of Paf1/RNA polymerase II complex)
- CHSY3 (chondroitin sulfate synthase 3)
- ABRAXAS1 (abraxas 1, BRCA1 A complex subunit)
- AUNIP (aurora kinase A and ninein interacting protein)
- CRBN (cereblon)
- RAC2 (Rac family small GTPase 2)
- RABGGTA (Rab geranylgeranyltransferase subunit alpha)
- PLAC8L1 (PLAC8 like 1)
- PGRMC1 (progesterone receptor membrane component 1)
- LYG2 (lysozyme g2)
- GABBR2 (gamma-aminobutyric acid type B receptor subunit 2)
- SMAP1 (small ArfGAP 1)
- MAP9 (microtubule associated protein 9)
- OCEL1 (occludin/ELL domain containing 1)
- PSMD4 (proteasome 26S subunit ubiquitin receptor, non-ATPase 4)
- MACROD1 (mono-ADP ribosylhydrolase 1)
- SHISA5 (shisa family member 5)
- MRPL34 (mitochondrial ribosomal protein L34)
- HMBS (hydroxymethylbilane synthase)
- PRMT5 (protein arginine methyltransferase 5)
- TNFRSF11B (TNF receptor superfamily member 11b)
- ABT1 (activator of basal transcription 1)
- PPP1R9A (protein phosphatase 1 regulatory subunit 9A)
- SLC24A1 (solute carrier family 24 member 1)
- SLC26A11 (solute carrier family 26 member 11)
- ASB6 (ankyrin repeat and SOCS box containing 6)
- CCDC9 (coiled-coil domain containing 9)
- GHR (growth hormone receptor)
- GALNT8 (polypeptide N-acetylgalactosaminyltransferase 8)
- NDUFA7 (NADH:ubiquinone oxidoreductase subunit A7)
- TSPAN4 (tetraspanin 4)
- GPN1 (GPN-loop GTPase 1)
- GJD3 (gap junction protein delta 3)
- PCDHGB7 (protocadherin gamma subfamily B, 7)
- INHA (inhibin subunit alpha)
- SCUBE1 (signal peptide, CUB domain and EGF like domain containing 1)
- DRC2 (dynein regulatory complex subunit 2)
- TLCD5 (TLC domain containing 5)
- TXNDC15 (thioredoxin domain containing 15)
- TARS3 (threonyl-tRNA synthetase 3)
- ESYT1 (extended synaptotagmin 1)
- PPP1R18 (protein phosphatase 1 regulatory subunit 18)
- ACSS3 (acyl-CoA synthetase short chain family member 3)
- CARMIL3 (capping protein regulator and myosin 1 linker 3)
- FSD2 (fibronectin type III and SPRY domain containing 2)
- SSRP1 (structure specific recognition protein 1)
- JUND (JunD proto-oncogene, AP-1 transcription factor subunit)
- SLC14A1 (solute carrier family 14 member 1 (Kidd blood group))
- TCEANC (transcription elongation factor A N-terminal and central domain containing)
- FUT8 (fucosyltransferase 8)
- SPG21 (SPG21 abhydrolase domain containing, maspardin)
- BNIP1 (BCL2 interacting protein 1)
- MBD5 (methyl-CpG binding domain protein 5)
- TARBP1 (tRNA guanosine 2 -O-methyltransferase TARBP1)
- GTF2IRD2 (GTF2I repeat domain containing 2)
- MRPL51 (mitochondrial ribosomal protein L51)
- AHI1 (Abelson helper integration site 1)
- ZNF655 (zinc finger protein 655)
- STRA6 (signaling receptor and transporter of retinol STRA6)
- FOSL1 (FOS like 1, AP-1 transcription factor subunit)
- MRAP2 (melanocortin 2 receptor accessory protein 2)
- PDCD11 (programmed cell death 11)

Gene set: SGSH
N-sulfoglucosamine sulfohydrolase. This gene encodes one of several enzymes involved in the lysosomal degradation of heparan sulfate. Mutations in this gene are associated with Sanfilippo syndrome A, one type of the lysosomal storage disease mucopolysaccaridosis III, which results from impaired degradation of heparan sulfate. Transcripts of varying sizes have been reported but their biological validity has not been determined. [provided by RefSeq, Jul 2008] (NCBI Entrez Gene Database, 6448)
